Silenced gene: ETV7
Species: Homo sapiens
Database: CM4AI KOLF21J CRISPRi Gene Perturbation Atlas, Harmonizome

Up-regulated genes (220):
PTGFR, ADRA1B, FAM237B, BORA, TUBA3E, ATP8A2, DEPP1, NUPR1, FBLN2, TPTE, SLC10A5, TEX52, DBX2, SLC6A3, DRC7, RHOXF2, NUFIP1, ID2, LKAAEAR1, CDK11B, C22orf31, ERICH3, TRIP12, SLC7A9, DESI1,
PSCA, OR5V1, H4C13, PLGLB2, PRDM16, MYOZ2, EFNA4, ARL8B, CA5B, CORO1B, ARL14EPL, PSG5, ABCG5, HLA-C, HORMAD2, CD274, DYNAP, DRD2, CAPN14, MS4A13, GALNTL5, MSLN, ARHGEF4, ERVFRD-1, NPC2,
MYBBP1A, KLK6, PIWIL1, THSD1, PMP2, APLN, PHPT1, C1QTNF9, ACTMAP, ZACN, CTRB1, IHH, STARD5, ANKRD1, ESPNL, SRRM5, AK7, DNAAF1, NYAP2, LRRC23, HBA1, CD68, RHAG, TNN, OLAH,
CNGB1, NAT14, LONRF2, SMPD1, QRFP, LEP, CYP21A2, GBX2, OR51B2, MRPL34, TP53AIP1, ZMYND10, TMEM31, CCIN, TDRD1, AMIGO3, RSPO3, SHROOM2, LITAFD, GPR176, PRMT8, CACNA2D4, SAMD7, OOSP3, APBB1IP,
TDRD6, ZNF883, ODAPH, PSORS1C1, IL32, CPLX4, CCAR1, FCER1G, TMEM18, TAF1, PNMA5, DNAH8, JAML, HTR6, SLC36A3, IL36R, TMEM215, RARG, TMEM119, PCDHGB4, SDR16C5, PIWIL3, SPPL3, DNAJC28, DMTN,
HBZ, REV1, TMEM191B, LEUTX, MYCT1, DMRTC1B, GOLGA8T, DYNLRB2, RAB36, EPB42, SIGLEC1, TMEM95, OPRL1, ANKRD30A, GC, VAV2, CASQ1, CHIT1, LOC124901449, DUSP29, PIGS, PROB1, BLOC1S3, GABRA6, SRGN,
ADAD2, IL19, NPFF, CLEC18A, EOLA1, NPHS2, CIMIP4, EBI3, ATG9B, TMEM135, C1QL3, ARHGAP24, NLRC3, TMEM42, RGS4, PPBP, FCMR, HEPN1, BGN, ASB17, SLC22A13, CCDC38, FMO1, CDKN2A, CREG2,
OR2AG2, ADTRP, CIDEA, TRIM56, CALCA, MZB1, LMNB2, LDLRAD1, H1-6, ZC2HC1B, TAL2, CSNK2A2IP, H3C14, DHRS9, CHST5, GPR83, PIM2, CAMK2B, PGBDF, HIGD2A, KRCC1, GRP, KLK5, TMEM86A, FRMD4B,
DNMBP, OSGIN1, SLC6A20, WEE2, PEAR1, DDX4, CLGN, CILK1, CELA1, PTPN7, OSTN, CSNK2A1, EPOP, HSCB, SMPX, CKLF, GOLGA6B, MESP1, ST6GALNAC1, KCTD21
